CPC011 A549 6H-levocetirizine-10.0
Homo sapiens, Enrichr library LINCS L1000 Chem Pert

Set type: genes differentially expressed after treatment with a drug or compound
Resource: https://clue.io/

Up-regulated or higher (79):
- ADK (adenosine kinase)
- ALDOA (aldolase, fructose-bisphosphate A)
- ANK2 (ankyrin 2)
- ASAP2 (ArfGAP with SH3 domain, ankyrin repeat and PH domain 2)
- ATF1 (activating transcription factor 1)
- AXIN1 (axin 1)
- B9D2 (B9 domain containing 2)
- BNIP3 (BCL2 interacting protein 3)
- CLEC1B (C-type lectin domain family 1 member B)
- COL4A3 (collagen type IV alpha 3 chain)
- COQ8A (coenzyme Q8A)
- CTTN (cortactin)
- CXCL2 (C-X-C motif chemokine ligand 2)
- DICER1 (dicer 1, ribonuclease III)
- FGF14 (fibroblast growth factor 14)
- FPGS (folylpolyglutamate synthase)
- GAPDH (glyceraldehyde-3-phosphate dehydrogenase)
- GPRASP3 (G protein-coupled receptor associated sorting protein family member 3)
- HMOX1 (heme oxygenase 1)
- HNRNPH3 (heterogeneous nuclear ribonucleoprotein H3)
- IDS (iduronate 2-sulfatase)
- IER3IP1 (immediate early response 3 interacting protein 1)
- IFT74 (intraflagellar transport 74)
- IGFALS (insulin like growth factor binding protein acid labile subunit)
- IL9R (interleukin 9 receptor)
- IMPG2 (interphotoreceptor matrix proteoglycan 2)
- ITPR1 (inositol 1,4,5-trisphosphate receptor type 1)
- ITSN1 (intersectin 1)
- JAKMIP2 (janus kinase and microtubule interacting protein 2)
- KNOP1 (lysine rich nucleolar protein 1)
- L1CAM (L1 cell adhesion molecule)
- L1TD1 (LINE1 type transposase domain containing 1)
- LHX1 (LIM homeobox 1)
- LINC00312 (long independently transcribed non-coding RNA 312)
- LINC00574 (long independently transcribed non-coding RNA 574)
- LPAR2 (lysophosphatidic acid receptor 2)
- LRPAP1 (LDL receptor related protein associated protein 1)
- MAPK14 (mitogen-activated protein kinase 14)
- MARS1 (methionyl-tRNA synthetase 1)
- MOCS2 (molybdenum cofactor synthesis 2)
- MTMR4 (myotubularin related protein 4)
- NHLRC2 (NHL repeat containing 2)
- NPHP4 (nephrocystin 4)
- NPR2 (natriuretic peptide receptor 2)
- NPRL3 (NPR3 like, GATOR1 complex subunit)
- NR4A3 (nuclear receptor subfamily 4 group A member 3)
- NRP1 (neuropilin 1)
- NTRK3 (neurotrophic receptor tyrosine kinase 3)
- NUMB (NUMB endocytic adaptor protein)
- NUP188 (nucleoporin 188)
- OPA1 (OPA1 mitochondrial dynamin like GTPase)
- PDE4DIP (phosphodiesterase 4D interacting protein)
- PDIA5 (protein disulfide isomerase family A member 5)
- POLDIP3 (DNA polymerase delta interacting protein 3)
- PPFIBP2 (PPFIB scaffold protein 2)
- PPIA (peptidylprolyl isomerase A)
- PPP1R26 (protein phosphatase 1 regulatory subunit 26)
- PRR14 (proline rich 14)
- PTBP2 (polypyrimidine tract binding protein 2)
- PTMA (prothymosin alpha)
- PTPN22 (protein tyrosine phosphatase non-receptor type 22)
- SLC27A3 (solute carrier family 27 member 3)
- SLC35A3 (solute carrier family 35 member A3)
- TCFL5 (transcription factor like 5)
- TIPARP (TCDD inducible poly(ADP-ribose) polymerase)
- TMED5 (transmembrane p24 trafficking protein 5)
- TNFRSF9 (TNF receptor superfamily member 9)
- WNT6 (Wnt family member 6)
- ZNF839 (zinc finger protein 839)
- ZNF84 (zinc finger protein 84)
- ZNF93 (zinc finger protein 93)
- ZNHIT1 (zinc finger HIT-type containing 1)
- ZNRF4 (zinc and ring finger 4)
- ZP2 (zona pellucida glycoprotein 2)
- ZRSR2 (zinc finger CCCH-type, RNA binding motif and serine/arginine rich 2)
- ZSCAN12 (zinc finger and SCAN domain containing 12)
- ZSCAN16 (zinc finger and SCAN domain containing 16)
- ZYX (zyxin)
- ZZEF1 (zinc finger ZZ-type and EF-hand domain containing 1)

Down-regulated or lower (42):
ATF7IP, FOXD2, PAN2, FN1, ANGPT2, ZXDB, ADAM28, GTF2E2, DBP, CDC42BPA, BEND5, COL11A1, FRS2, AIMP2, AOC2, EIF4E, HLA-DRA, ANKRD2, PDLIM4, BLNK, BLTP2, ATXN7L1, FGA, ATPAF2, CLASP2,
AOAH, C2orf72, PPOX, BABAM2, DUSP4, CHD3, HESX1, SPEN, CDK13, TNFRSF4, CYP39A1, DOK4, ZWINT, ELP4, NOSIP, BLOC1S1, ELAVL1
